SLC6A11
Homo sapiens, Enrichr library LINCS L1000 CRISPR KO Consensus Sigs

Set type: genes differentially expressed after knockdown, knockout, mutation or overexpression of the named gene
Resource: https://maayanlab.cloud/sigcom-lincs/#/Download

Up-regulated or higher (235):
PECR, LIMA1, PTPRG, KLK8, LGALS2, IFIH1, IFIT1, SLAMF7, ALDH1A1, STK10, PRPF4, DDIT3, INPP5F, CAV2, LCN2, CHL1, SCGB2A2, KLHL24, EFNA1, HILPDA, CD69, RABGAP1L, PRMT5, MUC4, KLK7,
SERPINB2, RMND1, RCHY1, MVP, KRT14, SLC25A16, SULT1C2, SMPDL3A, BBOX1, MYRF, GALNT14, EAPP, KLK10, FA2H, MICB, TUBB2A, RGS10, CA2, SLC4A4, TSPAN12, MCAM, DNAJB4, RRAS2, CASP7, PLAAT4,
DUSP5, LPAR6, MYOF, KLK6, ABLIM1, CASP1, SLC38A2, ATP6V1E1, EPCAM, CASP10, OXA1L, MTUS1, TSPAN1, RPP40, CXCL1, COMMD3, SPON1, STXBP6, CXCL8, SCGB1D2, ETNK1, CFB, TLR4, PLP1, IL6ST,
EVI2A, GPRC5A, STEAP1, PGF, MAP4K4, CRK, SLPI, DHDDS, PIP, CCNE2, CDH1, NEU1, SPARCL1, SLC25A46, ARG1, NRIP3, ELL2, NVL, LTF, SCGB2A1, PLAC8, GCNT3, RCAN2, CLEC2B, AFF4,
CXCL2, SNRK, LIAS, FCN1, BIRC3, GRB14, RELB, GATA6, TFF1, ANXA2, RFK, RHOB, GPX1, NAB1, NFIL3, KIAA0040, CP, HEBP1, SHTN1, KHDRBS3, BAMBI, COG7, CCRL2, TSPAN8, FSCN1,
PDCD4, RRAD, FZD7, WAC, SAV1, SLC1A1, BMX, EGR1, TEX10, SCUBE2, IL1R2, PTPRZ1, SERPINB8, RALA, PPP1R15A, HOXB7, AQP9, CRIP1, IMPA1, ADPRM, FAM234B, BCL2A1, PI3, ASRGL1, DMTF1,
ANGPT2, CA12, TNFSF10, PLEKHF2, HSPA2, VNN1, SCYL3, ADD3, TKTL1, CCL20, VAMP8, DNAJB9, ARHGAP12, TPD52, MARCKS, MT1HL1, MYB, RSL1D1, COPS2, TJP2, KCNJ15, PMAIP1, SAR1B, NSG1, IFI27,
SLC3A1, GPRC5C, MT1E, ISG20, CHP1, TBC1D9, FRMD4B, SAT1, PROM1, SNAI2, PARP12, EAF2, LYRM1, CHST15, GASK1B, ADM, PTX3, GSTO1, NDUFB5, RAB20, SLC44A4, TGFA, CALML5, WFDC2, CTH,
DDX6, MT1H, DRC9, IRF6, AKAP12, UPP1, CXCL3, S100A7, ATP6V1D, SERPINB1, CD48, FLG, HSPA6, MT1X, ABCG2, ACVR1B, PDZK1, CXCL5, NAT1, RBM47, UGT2A3, CSTA, ICAM2, F2RL1, PDZK1IP1,
ZNF189, COG2, GJA1, TICAM1, ATXN3, FCGBP, KDELR3, GBA3, BPHL, PKP2

Down-regulated or lower (248):
ZNF512B MECP2 MAPKAPK5 ATP2A2 NFIB SFTPA2 PLAT CEACAM6 GNG11 NT5DC2 PDE10A STUB1 COL4A3 MYBL1 FBN2 TIMP3 SLC6A14 AKR1C2 SEMA3C MAEA RBBP7 KCNK3 CORO1B GNAS SLIT2
HMGB3 NACC2 CDC25B OBSL1 PHACTR2 AUTS2 CHI3L1 CTSZ SMAD7 CUX1 RHOBTB3 CAMK1 FHL1 SPRR3 LMOD1 SIRT3 PTPRO ACTC1 PDLIM7 FBP1 LAP3 SPOCK1 DPYSL3 ASS1 PLXNB3
LRRFIP1 MAP3K5 SOX11 CBR3 DLC1 STK25 ZBTB16 CES1 FBXO21 MXRA5 KRT7 ABCC3 KRT18 TENT4A ORAI2 ENGASE LPL TBL1X CDK2AP1 ANXA5 AGR2 LY6E TRIM44 ZMIZ1 RPS4Y1
APLP2 ELP1 COL14A1 HPGD GLS PLCB3 PCBP2 CAMKK2 CDO1 SERPING1 RTN2 LSM5 GGH MPRIP CDC42EP3 DROSHA DUSP4 NES AMIGO2 EIF1AY SLC38A1 AREG LSS DKK3 COMT
AKAP7 PCDH9 CD99 DNMT1 PLAGL1 MSL1 G6PD TGM2 MN1 DPY19L1 LTBP1 MTF2 TAOK3 TXLNA HMGB1 LMO3 PTGIS CTPS1 ADGRL2 KANK2 RPS6KA2 KDM5D SLC24A3 TNS3 LRRN3
SKP2 LIMCH1 WT1 HNRNPM MPPED2 IGFBP5 ZNF589 CIT ZBED1 WWC3 DBI TNS1 LGR4 PPP2R5E ANKRD11 CHD4 PAM C1QB AP3D1 NCOA3 CYP4B1 FBLN1 FGG INPPL1 TMEM158
FOXM1 BRD4 ELF5 TRIO ACTB MELK CFD IRAK1 BEX1 TYMS NFATC3 MMP2 NELL2 EIF4G1 PCP4 CBS NIT1 DDX3Y EHD3 FSTL1 NCAPD3 ELN TIMP1 SETBP1 HNRNPA0
FZD2 CHGB ATG9A KIAA0232 PLXNA1 PRKCA PTPN11 MYL9 DAZAP1 SQLE SFRP1 NR2F1 CACNA2D2 MOXD1 ARHGEF40 PENK OLFM4 MGP LPCAT1 ANPEP ADAT1 SMARCC2 CBX5 MEIS2 PBX1
SRC RB1 MYH11 PWWP3A GPSM2 PLTP GRHPR PRELP XYLT1 XPO7 RAC1 RTL8C TENT5A SLC7A1 PDGFC HNRNPA2B1 C1QA ALOX5 RTL8A LDOC1 CTSF ATRX LRP1 SFTPB RASA4
KIF14 AKR1B1 PLPP3 NPY CYP11B1 HOPX GOLGA8A PRRC2B TGFBI HNRNPA3 LRP8 TTC3 CD81 PTN BCAP31 PDE8B APH1A MFAP4 PRKDC NPTX1 ESPL1 MMP1 FAM50A
